AHR KO MOUSE GSE19411 CREEDSID GENE 1468 UP
Mus musculus (genes given as human orthologs), ChEA3 benchmark signatures

Content: genes that go up after a single transcription factor is knocked out, knocked down or overexpressed (GEO study)

Genes (190):
ABHD4, ACAT2, AGRN, AKR1A1, ALDH9A1, ANTKMT, APOD, APOE, ARL3, ATP1A1, ATP5F1C, ATP5F1D, ATP5MF, BASP1, C1QBP, C4B, CCND3, CD14, CD151, CFL1, CHCHD10, CITED1, CKB, CLDN5, COTL1,
COX4I1, COX5A, COX6B1, COX7A2, COX7A2L, CTSD, CYB5A, CYC1, DCT, EBP, ECH1, ECI2, EEF1B2, EEF1G, EIF3F, EIF3I, EMP3, EPHX1, ERO1A, FABP5, FBLN5, FDFT1, FIS1, GLUL, GNAI2,
GPX4, GSN, GSTA1, GSTA2, GSTA4, GSTM1, GSTM5, HAX1, HEXA, HINT1, HSD17B11, IAH1, IFI30, IFITM3, IL10RB, IL5, ITM2C, JPT1, LAMTOR1, LAMTOR5, LAPTM4B, LCN2, LDHB, LGALS3, MAP1LC3B,
MATN2, MIEN1, MIF, MPND, MT1A, MT2A, NAXE, NDUFA1, NDUFA13, NDUFA2, NDUFA3, NDUFB10, NDUFB11, NDUFB4, NDUFB7, NDUFB8, NDUFB9, NDUFC1, NDUFS8, NDUFV1, NDUFV2, NDUFV3, NHERF1, NOP10, NPY,
NUDT16L1, PARK7, PEBP1, PGD, PHLDA1, PLEKHB1, PMEL, PMP22, PPIA, PPP1CA, PPP2R1A, PRODH, PSEN2, RAB34, RAB38, RACK1, RBX1, ROMO1, RPL10A, RPL11, RPL13, RPL13A, RPL14, RPL18, RPL19,
RPL23A, RPL24, RPL26, RPL27, RPL27A, RPL28, RPL3, RPL34, RPL35, RPL35A, RPL36, RPL38, RPL39, RPL4, RPL8, RPL9, RPLP2, RPS10, RPS13, RPS14, RPS15, RPS15A, RPS17, RPS19, RPS20,
RPS21, RPS23, RPS26, RPS27A, RPS28, RPS29, RPS3, RPS4X, RPS5, RPS7, RPS8, RPS9, RPSA, S100A1, S100B, SCRG1, SDF2, SDHB, SELENOP, SLC3A2, SLC45A2, ST6GAL1, TCN2, TECPR1, TKT,
TM7SF2, TMEM160, TMEM176B, TMEM205, TOMM6, TPI1, TUBA1B, TYR, UBALD2, UGT1A10, UQCC2, UQCRC1, USE1, VAMP8, ZFYVE21
